Organism: Homo sapiens
Source: Harmonizome dataset Carcinogenome Chemical Perturbation Carcinogenicity Signatures
Set type: small molecule perturbation
Association: gene-small molecule perturbation associations by differential expression of gene following small molecule perturbation
Measurement: gene expression by L1000 assay

Increased expression (16):
NUDT9 LCN2 ABCC5 SSBP2 MTERF3 POLG2 IKBKE KCNK1 CEBPZ PIGB NPDC1 PLA2G12A PPWD1 EPHA3 PAF1 CYCS

Decreased expression (22):
IARS2, LDHD, OXA1L, GOLT1B, PCNA, NUP85, DHRS7, GNAS, ST6GALNAC2, MAPK13, FBXO7, SLC35F2, ZNF586, MAP7, TLR4, PCK2, NAT9, SLC5A7, ID2, TMEM94, DIAPH1, AKAP11

Gene set: CRCGN013_HEPG2_24H:N05
chlorobenzene 2.48 um perturbation at 24 h in HEPG2 (Carcinogenome)
